# BRD-A15010982_10006350_MCF7_6.0_h_10.0_um

Organism: Homo sapiens
Source: Harmonizome dataset LINCS L1000 CMAP Signatures of Differentially Expressed Genes for Small Molecules
Set type: small molecule perturbation
Association: gene-small molecule associations by differential expression of gene following small molecule perturbation
Measurement: gene expression by L1000 assay

Increased expression (70):
1060P11.3 AGR2 ALDH1A3 AREG ATF3 ATP1B1 BHLHE40 CCL20 CD44 CD55 COCH CTSZ CXCL10 CXCL8 DUSP4 DUSP5 DUSP6 EGR1 ENC1 F2RL1 F3 FHL2 FOSB FOSL1 GALNT7
GPRC5A HBEGF IER3 IGF2BP3 INAVA INHBA JUNB KLF4 LDLR LGALS8 LIF LRP10 MICAL2 MT1X MYC MYO6 NR4A2 NR4A3 PHLDA1 PHLDA2 PLAT PLAU PLAUR PLEK2 RGCC
RGS2 RNF128 S100P SERPINB5 SIK1 SINHCAF SMAD3 SOX9 TENT5A TFAP2B TFF1 TM4SF1 TNFRSF21 TRIB1 VEGFA XIST YBX3 ZC3H12A ZFP36 ZYX

Decreased expression (7):
CLU, DAB2, OLFM1, PDE4DIP, RPS27L, SELENOP, SESN1
